Organism: Homo sapiens
Source: Enrichr library L1000 Kinase and GPCR Perturbations
Set type: genes differentially expressed after knockdown, knockout, mutation or overexpression of the named gene
Resource: https://clue.io/

Up-regulated or higher (300):
ACVR2A, ADAM12, ADAM5, ADCY6, ADH6, ADTRP, AGAP2, ALAS1, ALPK1, ALX1, ALX3, ALX4, APOC3, APOO, ARHGEF2, ART1, ATP12A, ATP6V1D, ATP6V1G1, B3GALT1, B9D2, BCAT2, BCL2L13, BEST1, BPTF,
BTBD7, C11ORF48, C9ORF38, CABP5, CAMK1G, CASS4, CCDC28A, CCDC90B, CCR2, CD2BP2, CEBPD, CEP290, CETN3, CFAP46, CHD2, CHIA, CHRDL1, CHST4, CIITA, CNTN5, COL11A2, COL4A3, COPS2, CPQ, CPT2,
CSNK1A1, CYP2C8, DAGLA, DCAF1, DDR1-DT, DEPTOR, DESI1, DHX58, DIAPH2-AS1, DIPK2B, DLK2, DNAJC17, DNAL4, DPPA4, DYM, DYRK1B, EDA, EFNA2, EFR3B, EIF2B2, EIF2B5, ELOVL5, EMX1, EOLA1, EOLA2,
EPB41L5, ETV3, EVL, FAM106A, FAM110D, FAM30A, FARP2, FASN, FASTKD4, FAU, FGD1, FIS1, FLJ11292, FNDC11, FSHR, FUT7, GADD45B, GATA3, GFRA3, GJA8, GJB4, GLO1, GM2A, GP2, GP6,
GPATCH8, GPER1, GPR135, GPR173, GPR37, GREB1L, GRTP1, H1-1, H2AC16, HBB, HCRTR1, HEMK1, HEXIM1, HFE, HMGCL, HNRNPM, HSD17B1, HSD17B14, HSPG2, HTR1A, HTR1B, IDH3G, IFNA10, IL15RA, INE1,
INPP4B, INSL3, INSL6, INTS15, IP6K2, IQSEC3, ITFG1, ITPKC, JAK3, KCNJ5, KCNJ8, KCNK12, KCNMB2, KDSR, KIAA0753, KLHL9, KRTAP2-4, LCP2, LIN28A, LINC00260, LIPF, LOC100130331, LOC100130741, LOC100505870, LOC100506571,
LOC729164, LRIT1, LRRC1, LRRC49, LSM4, MACF1, MAGEA8, MAGEL2, MAP7, MAPKBP1, MBTD1, MDM2, ME2, MED12, MEGF8, MFN1, MMRN2, MPC2, MT4, MTF1, MTRF1L, MYCNOS, MZF1, N4BP2L2-IT2, NCR2,
NDUFA13, NDUFB5, NEU3, NOL12, NOP10, NR2E3, NUCB2, ODAD2, OGA, OR1D2, OR1E1, OR2H1, OR3A3, OR5I1, OSBPL7, OTUD4, PABPN1, PAM, PARK7, PARP8, PCID2, PDHX, PLA2G7, PLEKHM1, PLG,
PNISR, PNMT, PODNL1, POLR2B, POLR2J4, POU2F1, PPBPP2, PPFIA1, PPM1B, PRKCD, PRPF18, PRPH2, PRY, PSD3, PSG3, PSORS1C1, PTCH1, PTCH2, RAB30, RACK1, RAD52, RALYL, RASL12, RBM10, RBM5,
RCVRN, REG3A, REPS1, RGS11, RPA4, RPL35A, RTP4, RUNX1, RWDD1, RYR2, SAFB2, SARDH, SCAMP5, SEC63, SELE, SH2D3A, SIGLEC7, SIGLEC8, SIGLEC9, SLC16A5, SLC22A14, SLC25A4, SLC45A2, SLC5A7, SLC8A2,
SLC9A1, SLCO1A2, SLTM, SNRPA, SNX13, SNX29, SPANXC, SPART, SPG21, SQOR, SRCAP, SRF, SSR3, SSX5, SUGP1, SYCP1, TAAR2, TACR1, TAGLN3, TBC1D29P, TBC1D2B, TCEAL2, TEK, TFDP3, TIMM8B,
TM4SF20, TMEM212, TMEM87A, TNC, TOP6BL, TRAV8-3, TRD, TRPM3, TTLL3, UBQLN4, UBR2, ULK2, USP29, WDR5B, WNK1, WNT1, ZBTB22, ZBTB44, ZBTB7A, ZKSCAN1, ZNF12, ZNF136, ZNF362, ZNF609, ZRSR2

Down-regulated or lower (300):
AGTPBP1, HSDL2, ZNF804A, ZNF355P, MSH6, PKNOX1, UNC119, MTCH2, MUM1, TSSK1B, USP7, TEX261, SETD1A, CYP3A7, TBC1D2, SCN1A, ANKRD26, AARS1, SLC16A4, ATF2, SNF8, SLC35D2, TECTA, HCAR3, USP4,
CACYBP, CDX4, TBCCD1, ATXN7L1, RITA1, UBXN4, SERPINA7, GTF2I, QRSL1, ARHGEF26, GPD2, H2AC4, SF3B3, SIKE1, BPNT1, PNLIPRP1, TRAIP, CC2D2B, ZNF639, NUDT1, PFKFB4, INTS7, FCAR, GRAMD4, FCN2,
PAK2, COPS8, ACTN3, DDX54, CSK, PURG, PSMD1, SPRED2, DENND4B, KLRC4, SYNC, OGFOD1, PLK4, BIN1, HOMER3, PAK1, COL8A1, UPP1, PEPD, ARFIP1, LPA, ABHD14A, RRP15, CTNNAL1, CCSER2,
PCDHB11, ASMTL-AS1, BLVRA, AHCTF1, KCMF1, TMEM109, USP19, ESD, GRIN2B, MDN1, SLC6A6, PRMT8, ANKRD36BP2, PXN, PRKAA2, NCKIPSD, COX11, CATR1, APPBP2, CUZD1, ZC4H2, MRPL58, TSN, SF3B1, ANP32B,
TPM1, DDX23, PCDHA2, ITGAE, GPR161, SLC25A30, CNOT9, AKR1D1, BCAS3, PBRM1, CDK4, HKDC1, KLK15, CLTC, ATP2C1, MAP3K1, FLJ13224, KBTBD4, TIMP4, KCTD15, DGKE, MFAP3, COG4, ZSCAN12, PHF20,
SYNE2, MASP1, PLCG1, PHEX, H2BC11, BRD3OS, USE1, ZNF14, AP1AR, C14ORF56, CDKL5, MAST2, CASK, PRIM2, CRTAP, ATXN1, OR2J2, HS2ST1, TATDN2, ZNF268, ICAM3, H2BC17, H2AZ2, CTCF, FBXO40,
NR1H2, CIZ1, TPSD1, RNH1, POLR2D, SOAT2, PDPR, CDH10, YEATS4, TMF1, NAGPA, ETV2, WDR62, AGXT, CHST8, DELEC1, IFNA5, TBC1D8, EDC3, BDH1, DPY19L1P1, EPM2AIP1, ELAVL2, SOX30, ZSCAN16,
SURF2, MANEA, KRT35, TAF10, PI4KA, WASF3, GRM7, POLA2, ACTR3B, DLX6, MCCC2, SI, ANKZF1, FOXRED2, TDP1, MAPT, MLLT11, STAU1, CAMKK2, SEMG2, ARSF, GTF3C4, TBL1Y, POFUT1, AP4S1,
GPR25, CYTH3, RANBP2, CLASP2, MAP7D3, RFC2, PPP1R15A, NME6, ZFP37, SPHK2, NELFB, ADRA1A, PIGC, MPZL1, INPP1, TTYH1, RCL1, UQCRC1, DHX34, E2F1, EIF5, CYP3A43, GLRA3, AIRE, KIFC3,
CASP8, DUS2, C2orf72, OTUD7B, DNAJA3, ZNF331, ESM1, GRB14, RAD51D, GHSR, ABHD5, GRM5, SPOUT1, ZNF675, LIMK1, PCYT1A, KCNC4, SCAND2P, NCKAP1, NPAS3, EZH2, RCC1L, PSPN, ZNF302, IDI2-AS1,
ZFP30, FOXO3, BAG5, SMARCD1, FOSL1, SYT1, APOE, NABP1, HLCS, CDK6, SLC19A3, VDAC3, LMNA, SMIM8, COMT, SMYD5, H2AX, EIF5A2, MEN1, RPL32, PCNX1, TADA2A, MSX1, HOXC13, RAD51B,
OMG, ANKRD34C, NEDD4, PABPC1, UBE3B, TIMELESS, NUCKS1, SOCS5, KDM8, LBR, BUB1, SLC25A12, HNRNPA3P1, HMGN1, CAND1, SP2, ENSA, CKAP5, LRRC20, NOVA2, AGMAT, TRBV10-2, KRT19P2, SMARCA2, STOML2

Gene list: GPR55 knockdown 96h MCF7
